Gene list: Vista Re-Programs Tolerance Anti-Inflammatory GSE157518 1
Species: Homo sapiens
Database: Enrichr library RNAseq Automatic GEO Signatures Human
Study: GSE157518
Set type: genes differentially expressed between conditions of a GEO RNA-seq study

Up-regulated or higher (250):
AC007326.1, ADAR, AIDA, AIM2, ANKRD13A, APOBEC3C, APOBEC3D, APOBEC3F, APOBEC3G, APOL4, ARHGEF11, ASPHD2, ATF5, ATP8A1, BACC1, BATF2, BAZ2A, BBX, BCL2L11, BICRAL, BLTP3A, BMAL2, BTN2A2, BTN3A1, BTN3A3,
C5orf15, CALCOCO2, CAMK1D, CBLN3, CBX6, CCDC88B, CD2, CD80, CDKN1B, CFLAR, CGAS, CIITA, CLEC4D, CLEC4E, CLIC4, CMPK2, CMTR1, CNDP2, CNP, CNTLN, CPAP, CPEB3, CREBL2, CRISPLD2, CRYBG1,
CSF2RB, CXCR6, CYBB, DAPP1, DDX60, DHTKD1, DRAM1, DTNBP1, DTX3L, DYNLT1, DYSF, ENPP2, EOMES, EPB41L2, EPS15, EPSTI1, ETV7, FAM114A1, FAM135A, FAM231D, FAM241A, FAM8A1, FBXO6, FLT3LG, FOXN2,
FYB1, GBP3, GIMAP1, GIMAP5, GIMAP7, GIMAP8, GLUL, GNB4, GNPTAB, GPR132, GPR171, GRAMD1A, GRINA, GSDMD, GUCY1A1, GVINP1, GYPC, HCK, HELB, HELZ2, HERC3, HLA-DMB, IFI16, IFIH1, IFIT5,
IGF2BP3, IGHA1, IL10RA, IL15, IL15RA, IL32, INTS6L, IRAK4, IRF1, IRF7, ITGA4, ITPR2, ITPRIPL2, JADE2, JAK3, KANSL1L, KSR1, L3MBTL3, LAP3, LILRA6, LILRB2, LILRB3, LILRB5, LIMK2, LMNB1,
LPCAT2, LRRCC1, LRRK2, MAGED2, MAN2A1, MEFV, MIA3, MMP25, MYCBP2, NAGA, NBN, NCOA4, NECAP2, NECTIN2, NFE2L1, NLRC5, NRP2, NSMCE4A, NUB1, NUP62, OAS1, P2RX7, P2RY13, PAG1, PARP1,
PARP11, PARP14, PARP9, PCMTD1, PDCD1LG2, PDLIM5, PDS5B, PILRA, PKN2, PLA2G4A, PLAAT4, PLCL2, PLCXD2, PML, POLB, POLI, PREX1, PRRG4, PSME1, PSTPIP2, PTAFR, PTPRC, QPCT, RAB24, RASGRP1,
RCSD1, RFX5, RGS3, RIC1, RIGI, RNF115, RTP4, SAMD9, SBNO2, SCLT1, SECTM1, SELPLG, SEMA4A, SEMA4B, SEMA4D, SHFL, SIPA1, SLAMF7, SLC2A6, SLC37A1, SLC8A1, SLFN11, SLFN12, SLFN5, SMAP2,
SNAP23, SNX10, SNX20, SP110, SP140, SP140L, SRGAP2, SRGAP2B, SRI, STAT1, STAT2, STAT5A, STOM, STX11, SUCNR1, SYT15, TAGAP, TAP1, TAPBP, TBC1D17, TBC1D2B, TDRD7, TENT5A, TEP1, TFEC,
THEMIS2, TICAM2, TIFA, TLR1, TLR8, TMEM51, TMTC2, TP53, TRAC, TRAFD1, TRAV24, TRIM22, TRIM26, TYMP, UBE2L6, USP6NL, USP9Y, UTRN, VCPIP1, XAF1, XRN1, XXBAC-BCX360G3.2, XXBAC-BPG541D20.6, XXBAC-BPG554J19.2, ZNF710

Down-regulated or lower (250):
ABHD6, ABL2, ACAA2, ACOT2, ACSF3, ACSL3, ADAM9, ADORA2B, AIRIM, AK1, AKR1C1, ALDH1A2, APCDD1L, AREG, ASPH, ATF3, ATF4, ATG101, ATP6V0D2, ATP6V1D, ATP6V1F, AVPI1, BAALC, BAIAP2, BCL7A,
BUD23, C1QBP, C5AR1, CACNA2D4, CAMKK1, CBX8, CCDC86, CD300A, CD300C, CD300LB, CD82, CD9, CDC37L1, CEP152, CHST15, CLCF1, CLN8, CNIH1, CNST, COPRS, COX20, CRADD, CSGALNACT2, CSNK1E, CSTB,
CTSL, CXCL5, CXXC5, CYSTM1, DCAF13, DDIT3, DHRS9, DNAJB5, DNASE1L1, DPM2, EGR2, EIF4E, ELOF1, EMC8, EMG1, EMP1, ENC1, ENOSF1, ERCC1, ESYT2, FABP5, FABP5P7, FAH, FAM131A, FAM89A,
FDX1, FERMT2, FNIP2, GALNT4, GALNT6, GEM, GLRX3, GOLGA7B, GPAT3, GPC1, GSTO1, HAVCR2, HMCES, HMGA1, HOMER2, HPCAL1, ID2, IFRD2, IL16, IL1RN, IL24, IL36RN, INPP5A, IRAK1, ITGA5,
ITPRIP, JUN, KBTBD8, KCTD7, LGALS3, LIMS1, LONRF3, LRP12, LY9, LYSET, MAFF, MAPK13, MBP, MDGA1, ME3, MEF2D, MERTK, METAP1, MFHAS1, MGST1, MMP19, MOAP1, MRTO4, MYG1, MYO10,
NAA20, NCEH1, NDUFB2, NDUFB9, NIP7, NIPAL1, NOP10, NRIP3, NRP1, NRROS, NT5E, NUMB, NUP88, OLIG2, OVOS2P, PCSK6, PDGFA, PFDN2, PFDN5, PHC2, PHETA1, PHF5A, PHGDH, PHLDA1, PHLDA2,
PIM3, PITPNC1, PLCXD1, PLIN2, PLPP3, POLR2C, PPARG, PPARGC1A, PPP1R14B, PPP2R5A, PSD4, PTDSS1, RAB20, RAB7B, RAC2, RAE1, RAI14, RARG, RCE1, REPS1, RFLNB, RGCC, RHEB, RHOC, RP11-345J4.5,
RP11-404F10.6, RP11-465B22.3, RPF1, RPF2, RRN3P1, RRN3P2, RRP1, RRP1B, RTF2, RTN4RL2, S100P, SBDSP1, SEC11A, SEPTIN10, SERPINB2, SERPINE1, SERTAD1, SERTAD2, SH3BP5, SLC17A5, SLC1A4, SLC35A2, SLC3A2, SLCO4A1, SMIM13,
SMIM15, SMIM3, SMOX, SNRPD2, SNU13, SORCS2, SPINK1, SPP1, SPRY2, ST3GAL6, ST6GALNAC4, ST6GALNAC6, STAG3L4, STRIP2, TFPI, TGIF1, TIGAR, TIMM9, TKTL1, TM4SF19, TMCC3, TMEM38B, TNFRSF12A, TNFRSF8, TNFSF14,
TNFSF15, TOMM20, TOMM40, TOMM5, TPM3P9, TRIAP1, TRMT61A, TSPAN3, TTC4, TXNRD1, VAPA, VAV3, VKORC1, VPS37B, VWF, WDR12, WDR73, ZFAND2A, ZFAND6, ZNF395, ZNF584, ZNF668, ZNF697, ZNF706, ZNF786
